Gene list: BRD-K24081812
Species: Homo sapiens
Database: Harmonizome dataset LINCS L1000 CMAP Chemical Perturbation Consensus Signatures
Set type: small molecule perturbation
Association: gene-small molecule associations by differential expression of gene following small molecule perturbation
Measurement: gene expression by L1000 assay

Increased expression (208):
PNMT, LOC202181, PHAF1, WWC1, RFTN1, TRADD, CTSC, FBN2, SUB1, APRT, STAB1, FAT1, POLE2, ADCYAP1R1, RPL23AP32, TRIM9, MORC4, SLC12A3, EDN3, RET, KIF16B, PMP2, DRAM1, BDNF, SCNN1B,
MKRN3, MBTD1, RMND1, CACNA1D, SGCE, GDNF, NLGN1, ESRRB, SCIN, LYRM1, NRXN1, ZNF639, PLCL1, C1QA, CPA4, CRIP1, TOX, CDH5, ESR2, ACKR2, AMD1, HTN1, IL36R, FN1, NR2F1,
TFB1M, PMVK, TACR1, TFPI2, ARHGAP12, FCGBP, LIMCH1, KXD1, DGCR6L, NETO2, HMGA2, LRIG2, KCNA4, CCL2, SEMA3G, RGS1, ASTN2, FBXW4P1, CD34, SLC4A4, HLA-DPA1, HSD3B1, ANOS1, PFKFB4, EEA1,
PGRMC1, CYP17A1, SEMA6A, FAM114A1, GRIA3, ADGRL3, HEXA-AS1, DUSP12, PLAT, RPS17, NME4, FRMD4A, RASGRF1, TEX13A, CYP11B1, HGF, IER3, FLCN, LUZP2, LAMC3, COTL1, DTNA, METTL9, CNN3, WNT8B,
PLA2G4A, F2RL2, KRT1, PON2, CLCN5, LRP2, ETV3, FLT1, NAT9, RBM28, KDM4B, HS3ST3B1, SLC22A6, ARAP3, HEATR3, VPS9D1, MINAR1, CYP21A2, IARS2, APAF1, GNG12, QTGAL, LCP2, CD28, SNRPN,
THSD7A, PHC3, AK2, PRPF39, RANBP17, FOXD1, COQ7, CPM, DYNLT3, RXYLT1, AKT3, HTN3, CHRNA6, NEURL1, NSMCE4A, H2AC13, PHYH, MAGI2, IKBKE, TBC1D8B, ATP8B4, HAUS4, CDKL3, RNF24, KCNJ5,
VIM, SRGN, SLC22A13, OCEL1, ZSCAN5A, PROCR, GUCA2B, ARMCX3, KRT34, PLCE1, C1QB, SNUPN, ESPN, CTNND2, CHP2, DDX19A, CA9, ICAM1, ENOSF1, MSN, KBTBD11, SMURF2, UBE2K, WDR45B, LORICRIN,
AGRP, FLVCR2, KCNK3, BIRC7, ADGRF5, PPARD, ADAMTS3, TBX10, GLRB, H1-0, SLC35D2, TAGLN2, HYDIN, FLRT3, CLDN18, DUSP1, KRT9, BBOX1, TUBGCP5, ADAMTS8, ARHGEF10, NRIP2, A2M, CA7, KRT8,
TBX6, TUSC3, VEZT, ABCA3, CREB3L2, YWHAQ, MYL9, FAR2

Decreased expression (208):
COMP HSP90B2P ZNF395 PBRM1 ITGB5 CYP2C9 CCN5 PPP3CB ZC3H13 STK25 PPP1R7 LRRC15 PSMD5 ZBTB18 NCOA3 APOM ZNF24 CYP2E1 INTS8 MYL2 ZMIZ2 CCL16 CKM COL10A1 HMGCR
BAG6 SAMD9 F2 SLC38A4 F5 BICRAL APOA1 CSRP3 SLC35D1 COL11A1 FGF7 GYS2 PLPPR2 SP4 DCAF15 ATP5IF1 ITIH2 LRRC47 RESF1 GZMB PIK3R4 AMPD1 MAT1A TDO2 NUP133
SERPINC1 ESPL1 EPYC HSD17B1 HAO1 AFG2B PPP2R2A AMBP IGFBP2 OMD INTS6 HGD PRKCB CDC25A F7 NR1I2 DKFZP586I1420 UBE4B FYCO1 CCN6 VSNL1 TROAP TM9SF2 DOP1A KPNA3
DKKL1 CUL3 PRUNE1 GZMH TTR DRC11 CTRL MYOZ1 KIFC1 AKR1C2 PRG4 UBE4A SFRP4 NOC2L SERPINF1 ERBB4 ZNF668 SORL1 ACOX1 CKMT2 TRIM26 CLASP1 SNED1 HLA-DOB RBM4B
HDLBP RMDN3 HAL BIK SLC7A8 AOAH PDLIM3 ZC3H3 IFNG MS4A1 ESD ASGR1 ANGPTL3 GMDS GCNT1 SCLY H2BC21 BAAT STUM SRF ENO3 FOXA1 RAD54L2 LEFTY1 SKIC2
AGL NUP155 MYH2 CAB39 COPS8 COL5A2 GALNT1 NAA50 PCDHB8 ZFTRAF1 WIPF2 TNNC2 SERTAD3 GNL2 CPB2 FNBP1 ARG1 ESRP2 KLHL41 CERT1 NXF3 GABPB1 EHMT2 COL16A1 GLI3
AHSG FEZ1 RPL7A CHN2 CMTR1 SHROOM2 ATG9A SHOX ASF1B PTPN22 TNNT3 SSBP3 ACTA1 TRIP12 MTREX CAMSAP1 VPS51 ABCB4 CCNL2 KMT5B KIAA0232 MEGF9 MIOS FGF18 APOB
GPNMB KDM1A ARL4D FOSB IL1RN CPN2 EZH1 LEPR ACTN2 C9 TNFAIP6 EGR1 C8B DHPS MACO1 ITIH1 PYGB IDE CEL FXR2 APOC3 ATP2B2 ODC1 HSPB7 MYCL
CYRIA HSD17B6 CXXC1 CSNK2B ADH1A TBC1D8 PTGIS NEO1
